Set: BRD-K99131664
Species: Homo sapiens
Database: Harmonizome dataset LINCS L1000 CMAP Chemical Perturbation Consensus Signatures
Set type: small molecule perturbation
Association: gene-small molecule associations by differential expression of gene following small molecule perturbation
Measurement: gene expression by L1000 assay

Increased expression (256):
FEZ1, CADM3, ASCC3, PSME1, SOCS2, IFITM1, HBBP1, SPCS3, HLA-G, HBZ, GFRA3, RAMP2, ASPA, IL33R, ADAMTS8, KIR3DL3, IFI27, ITGAL, PCP4, PCDHB6, SPON2, CALCB, MMP17, PIM2, NDUFS6,
ATP5IF1, MEST, BTN2A3P, PTGDS, SERINC3, RASIP1, PNMA1, CASP1, PLEKHA4, GMPR, TIMM22, ALAS2, ADH5, MAST1, HBQ1, GRM4, TFAP2A, LMX1B, BCAT2, B3GAT3, PTGER4, ANKRD40, PLA2G2E, CRABP2, ROBO4,
ALOXE3, KLRD1, FXYD1, GLYAT, CDK17, DRD5, ADGRA2, GNRH2, TUBB1, HIF3A, GZMB, IL12RB2, SRGAP3, ULBP1, IP6K2, GP9, WNT6, RDH8, PAX2, GZMH, PDZD7, CALY, SPANXD, LIM2, GNAL,
KCNA10, RAB35, TMEM140, SOHLH2, SNCA, KLRF1, GPR50, LAMC3, ALDH1A2, KCNC3, GDF2, LANCL1, DES, HDAC4, MPHOSPH9, TEX28, GEMIN7, VWA7, C22orf31, NID1, PCDHB13, HSD17B8, TMEM41B, MAL, ZNRF4,
PACC1, CIDEA, SEMA4C, GATA1, HSPB8, PCDH12, IFI35, ABCG4, MADCAM1, HEYL, GSK3A, GNLY, UBE2L6, RBFOX1, KLF1, THAP3, SORBS1, FAM107A, RRAS, HSPA1A, UBE2S, TENM3, IFI6, SV2C, ADGRG2,
MMP1, C10orf95, CSH1, PTGS1, TMSB10, DDX60, PLSCR1, KCNG2, TRAIP, ACTL7A, TMEM35A, ZNF329, NHLH1, CDH7, SOD3, FFAR3, TRH, MPIG6B, SCN10A, SMTN, UBB, CCL25, ZFR2, HAAO, CD244,
HLA-C, TGM3, TRIM37, PRKCB, MYL7, IFITM3, KLRK1, INO80D, HBD, ATP1A2, NDUFA3, DRD2, DYNC1LI1, HMGCL, SPAM1, IFT54, APOB, BCL2L10, LCN1, TNFRSF25, ZNF8, CYP1A1, ATN1, NMUR1, XPNPEP2,
KLHDC10, SRY, C5orf22, KCNMB4, SYNGR4, BSCL2, NDEL1, ACSL5, ARR3, PIP4K2A, LAX1, IFT25, MFAP4, ELOVL6, PRRG3, DECR2, SLC25A30, CHIA, ATG3, PDZK1, UBE4B, NKG7, OBP2A, GVINP1, PRKCG,
RARRES2, MIIP, SPOCK2, TAGLN3, POU3F3, SAP18, SSTR4, NCDN, CD8A, APOM, ECE2, SPINT3, USP48, MMP10, MAP3K7, GALR2, HLA-A, FXR2, EPB42, GYPE, SLC22A17, PIGZ, CDK5R1, ADAMTS13, GPR137B,
SEMA3B, MYO1F, TBX21, RTN2, NELL2, AGBL5, CACNA2D2, TRIM62, HEXB, LTBP4, FAXDC2, NAT8B, DVL2, PENK, ACVRL1, FGF23, FUT1, ARPC1B, CIB2, MRPL44, MICB, SLCO4C1, SLAMF7, ALPL, GSTK1,
PARK7, ARHGEF15, CASS4, ADM2, EIF1, NSG1

Decreased expression (217):
ZNF395, PSMG1, GGA2, ITPR1, AGL, TERF2, TREM1, EHF, EPB41L4B, RUFY3, SNX13, SAV1, BID, SYNJ2, TSEN2, PDK4, UBASH3A, CAPG, ARHGAP22, PAN2, SDC2, PPFIBP2, IPO9, PDP1, EEF1AKMT3,
RASA2, TNFSF15, AGFG2, ELK4, PLEKHS1, CATSPERB, TBC1D8B, NEIL1, PREPL, HK2, HTR1E, SETD5, GRB14, TFCP2L1, ANO1, ANKH, FZD3, CTSZ, ABCB7, RIOX2, ORC2, SSPN, GPHN, ARHGAP32, TCEA1,
PTPRK, CIB1, PKM, CHM, MFSD6, INSR, RGS16, RBM47, BCAT1, RFTN1, ATP2B2, DEPTOR, DGKI, CGREF1, CSNK1D, PER2, NSUN6, SERPINB5, DNAJC10, ZNF654, ZNF85, PLEKHA2, UBE2E1, AK4, COL11A1,
ANKRD49, CCL15, GREM1, CORO7, NOS1AP, RAD50, EXOSC4, SCMH1, SCUBE3, IPO13, ZNF43, TLR5, NPAS3, DCAF13, PPP1R3C, SLC16A10, SCAMP1, DENND4A, POLR1F, ABCC9, FERMT1, CSF2RA, AKAP1, ODAM, CASD1,
MAP3K7CL, OXTR, ZNF107, RAB3GAP2, ANKRD1, MORF4L2, PEX26, IKZF2, BICD1, VEGFA, ZNF93, KTN1, ATRX, SMG1, DENND4C, PHKA1, ASH1L, SNX7, RPGRIP1L, GNG4, MARCHF7, TASOR2, FNDC3B, MMACHC, CFAP44,
DARS1, GSTP1, LDLRAD4, TSHR, CAB39L, LRP5L, ANKRD6, MCFD2, GABRA5, ARNT2, ACOT11, EXOC5, IPO7, STAG3, TMPRSS2, MOK, PTPRR, FLNB, CYP20A1, PFN2, ACD, CEMIP, SCRN3, DDX3X, REPS1,
POLG, TYK2, TCF4, GNA13, CD9, F12, DPP8, SLC29A2, NBEA, DUSP4, ARF3, TSPAN2, MMP11, AZIN1, KRT32, ZNF37BP, RPH3AL, YWHAH, RGS13, BCR, PLEKHA1, CCNT2, STAM2, RNF19A, APH1A,
SPPL2B, MOBP, NUFIP1, DDX21, DPY19L2P2, KPNA5, CEP350, TMED3, YAP1, ITCH, ZNF281, ENC1, DOP1B, PCLO, EIF4EBP1, ZNF74, SLC23A2, HSBP1, CBX6, SNAPC1, RABGAP1, FAM13A, METTL8, LOX, LTBP2,
HTRA1, ZNF195, SH2D4A, SMCO4, TCEAL9, ECHDC1, DCAF17, NSMCE4A, ELAC1, SLC35E1, ACTR1B, MAP3K2, VAMP7, ETS2, PRDX1, DDT, TNS3
